# LJP007 A549 24H-everolimus-0.37

Organism: Homo sapiens
Source: Enrichr library LINCS L1000 Chem Pert
Set type: genes differentially expressed after treatment with a drug or compound
Resource: https://clue.io/

Up-regulated or higher (7):
- AMIGO2 (adhesion molecule with Ig like domain 2)
- NAMPT (nicotinamide phosphoribosyltransferase)
- CES1 (carboxylesterase 1)
- PDCD4 (programmed cell death 4)
- BTG1 (BTG anti-proliferation factor 1)
- MGLL (monoglyceride lipase)
- MET (MET proto-oncogene, receptor tyrosine kinase)

Down-regulated or lower (5):
- GPM6B (glycoprotein M6B)
- LOC100505650
- PHGDH (phosphoglycerate dehydrogenase)
- SPON1 (spondin 1)
- XPOT (exportin for tRNA)
